SR-59230A
Homo sapiens, Enrichr library LINCS L1000 Chem Pert Consensus Sigs

Set type: genes differentially expressed after treatment with a drug or compound
Resource: https://maayanlab.cloud/sigcom-lincs/#/Download

Up-regulated or higher (247):
ABHD4, ACAT2, ACKR3, ADD3, ADH5, ADIRF, AGTR1, AHNAK2, AK1, AKR1A1, AKR1C1, AKR1C2, AKR1C3, ALDH1A1, ALDOB, ANK2, ANKS1A, ANXA3, ANXA5, AOC1, ARG1, ASPA, ASRGL1, ASXL2, ATP10D,
ATP8B1, BGN, BIN1, BPHL, C2, C4BPA, C7, CAPN3, CAST, CAVIN3, CCDC69, CD81, CDC42EP3, CDK14, CDS1, CEACAM5, CEACAM6, CES1, CETN2, CFB, CFI, CH25H, COL14A1, COL5A1, COLEC11,
CPA3, CPS1, CRISP3, CSRP2, CXCL12, CYB5A, CYP4B1, DCN, DDR2, DHCR24, DIAPH2, DIP2A, DKK1, DKK3, DNAJB1, DPYSL3, DUSP6, DYSF, ECHS1, EIF5, ELOB, EPCAM, ERBB2, ERG28, FBLN1,
FBLN5, FDFT1, FDPS, FHOD3, GAS1, GATM, GCA, GCH1, GCHFR, GDF15, GJB1, GMPR, GPI, GPNMB, GPR137B, GPX2, GREM1, GSTA1, GSTP1, GTF2H3, GULP1, GZMA, HBB, HEPH, HLA-DOB,
HMGCR, HMGN3, HMGN5, HNMT, HOXB6, HOXB7, HOXC6, HPGD, HSD17B7, IDH1, IDH2, IDI1, IDO1, IFI27, IFI6, IFT27, IGF2BP3, INSIG1, KHK, LBH, LMO2, LRIG1, LSS, LUM, MAF,
MARCKS, MCOLN1, MECOM, MEIS1, MFAP2, MFAP4, MFAP5, MGAM, MGLL, MID1IP1, MKNK2, MME, MNS1, MSLN, MSMB, MSMO1, MSRB1, MTCL1, MYLIP, NANOG, NPIPB3, NSDHL, NTS, NUPR1, OAS1,
OGN, OPHN1, PAX5, PBX1, PEBP1, PEPD, PIN1, PIPOX, PIR, PLN, PLS3, POLR2I, POU5F1B, PPM1H, PPOX, PPP1R3C, PPP3CA, PRDX2, PRUNE2, PTGDS, PTGIS, PVALB, QDPR, QPRT, RAB29,
RAB31, RAB5B, RARRES2, RBM38, RDH11, RET, RHCG, ROBO1, RPIA, RPS27L, RRAD, RRAGD, RUNX1T1, S100P, SCD, SCGB1A1, SCGB2A1, SELENBP1, SEMA3F, SERPINA1, SERPINA5, SERPINB3, SERPINE2, SFRP4, SLC25A37,
SLC27A3, SLC2A1, SLC30A1, SLC44A4, SLC6A8, SLC7A7, SLC7A8, SMARCA1, SMPDL3A, SORD, SORL1, SPATS2L, ST13, STAR, STOM, STUB1, SWAP70, TAGLN, TBC1D4, TCN1, TFF3, TMEM176A, TMEM176B, TMEM97, TMOD1,
TMT1A, TNFRSF21, TP53I3, TPPP3, TRAF5, TSPAN1, TSPAN8, TUBA4B, TUBB2A, TUBB2B, VAT1, VNN1, VPS13C, WDTC1, WFDC2, YIPF6, ZBTB20, ZCCHC24, ZNF160, ZNF611, ZNF652, ZNF721

Down-regulated or lower (243):
ABCE1, ACADVL, ACTN1, ADCY7, ADORA2B, AGAP1, AJAP1, AK5, ALG8, APOBEC3B, AQP4, ARC, ARF3, ARHGAP44, ARMCX3, ARMCX6, ARPP19, ASNS, BCAP29, BMP7, BRD4, BZW2, C2CD2, CA2, CA4,
CADM1, CAPG, CASP10, CCDC47, CCDC86, CCDC92, CCK, CCND2, CD1E, CD36, CD47, CD9, CDKN2AIP, CEP70, CHI3L1, CHI3L2, CITED1, CLCA4, CLDN3, CLPX, CNN3, CNOT7, COPS7A, CREB3L2, CRYAB,
CST6, CTNND1, CX3CL1, CXCL13, CXCL5, CXCL8, CXCR4, CYP1B1, CYTL1, DCTD, DDX10, DDX47, DEPTOR, DHRS2, DIMT1, DLC1, DNAJC2, DUSP5, DYNC1I1, E2F5, EFHD1, EFHD2, EGR1, EIF4A1, EMP1,
EPHA4, ERBB4, EXT1, FAM169A, FAM216A, FBL, FCGBP, FHL1, FKBP11, FNDC3B, GATAD2A, GCG, GLIPR1, GMFG, GNAS, GPRC5A, GRWD1, HACD1, HGSNAT, HOMER1, IARS2, ID4, IFIT5, IGFBP6, IGSF1,
IL27RA, INHBB, ITM2C, JMJD6, KBTBD11, KCNJ16, KCTD5, KLF10, KLK10, KLK6, KRT14, KRT7, KYAT3, LDOC1, LIF, LMNA, LTBP3, LTF, MAGEA4, MBD2, MDFIC, ME2, MED17, MET, MICALL1,
MLF2, MMP13, MMP7, MMP9, MRPL9, MS4A12, MT1M, MXRA7, MYC, NAA15, NAMPT, NDEL1, NELFCD, NETO2, NOP2, NOTCH3, NPM3, NPRL2, NPTX2, NRGN, NSMAF, NXN, OGFOD3, OXTR, PAFAH1B1,
PARVB, PCCB, PDGFC, PDP1, PEG3, PEX26, PGGHG, PHKA1, PIEZO1, PLAAT1, PLK2, PLPPR1, PMM2, PNMA8A, POLI, POSTN, PPBP, PRAME, PRELID3B, PRKCB, PROM1, PRR7, PUS7, RAB11FIP1, RAD23B,
RCAN1, REG3A, RFC5, RGS19, RIOX2, SATB2, SCGB2A2, SCN3A, SF3A2, SLC25A15, SLC26A3, SLC39A14, SLC39A6, SLC5A6, SLC7A5, SMAD2, SMURF2, SNX10, SOCS5, SOX11, SRC, SRGN, SST, STARD13, STAT4,
STC1, STC2, SUB1, SUPV3L1, SYNGR3, TAF15, TAGLN2, TBC1D9B, TEAD4, TEX30, TFPI2, TG, TGFB1, TIMP1, TIMP3, TIPARP, TKTL1, TM4SF1, TMEM100, TMEM267, TMEM43, TMEM70, TNFRSF11B, TNFRSF12A, TPD52,
TPM4, TRIB3, TRPS1, TSHR, TSPAN7, UCHL3, UCK2, UFM1, VIM, VPS28, VPS37B, VPS72, VTCN1, WDR7, ZFP36L2, ZNF22, ZNF512B, ZNHIT6
